# Cepharanthine_NCI-H2347

Organism: Homo sapiens
Source: Harmonizome dataset Tahoe Therapeutics Tahoe 100M Perturbation Atlas
Set type: drug perturbation
Association: gene-drug perturbation associations by differential expression of gene following drug perturbation
Measurement: gene expression by RNA-seq

Cepharanthine perturbation in NCI-H2347 cell line (Tahoe Therapeutics)

Increased expression (100):
- FTH1 (ferritin heavy chain 1)
- FN1 (fibronectin 1)
- ACTG1 (actin gamma 1)
- NDRG1 (N-myc downstream regulated 1)
- PLEC (plectin)
- MYH9 (myosin heavy chain 9)
- VEGFA (vascular endothelial growth factor A)
- CALR (calreticulin)
- TMSB4X (thymosin beta 4 X-linked)
- EEF2 (eukaryotic translation elongation factor 2)
- SDC4 (syndecan 4)
- YWHAZ (tyrosine 3-monooxygenase/tryptophan 5-monooxygenase activation protein zeta)
- SEMA3B (semaphorin 3B)
- HLA-B (major histocompatibility complex, class I, B)
- BHLHE40 (basic helix-loop-helix family member e40)
- LAMB3 (laminin subunit beta 3)
- PPP1R15A (protein phosphatase 1 regulatory subunit 15A)
- ADM (adrenomedullin)
- HSPA8 (heat shock protein family A (Hsp70) member 8)
- IGFBP3 (insulin like growth factor binding protein 3)
- CTSB (cathepsin B)
- SAMD4A (sterile alpha motif domain containing 4A)
- LAMC2 (laminin subunit gamma 2)
- MSN (moesin)
- TPM3 (tropomyosin 3)
- QSOX1 (quiescin sulfhydryl oxidase 1)
- SOX4 (SRY-box transcription factor 4)
- HSP90AA1 (heat shock protein 90 alpha family class A member 1)
- G0S2 (G0/G1 switch 2)
- RBM25 (RNA binding motif protein 25)
- TJP2 (tight junction protein 2)
- CCNL1 (cyclin L1)
- ELF3 (E74 like ETS transcription factor 3)
- FLNA (filamin A)
- WSB1 (WD repeat and SOCS box containing 1)
- ENO2 (enolase 2)
- SUPT5H (SPT5 homolog, DSIF elongation factor subunit)
- GPRC5A (G protein-coupled receptor class C group 5 member A)
- APLP2 (amyloid beta precursor like protein 2)
- APP (amyloid beta precursor protein)
- SMAD3 (SMAD family member 3)
- NECTIN4 (nectin cell adhesion molecule 4)
- MT2A (metallothionein 2A)
- SLC2A1 (solute carrier family 2 member 1)
- EHBP1L1 (EH domain binding protein 1 like 1)
- TXNIP (thioredoxin interacting protein)
- AKAP13 (A-kinase anchoring protein 13)
- EZR (ezrin)
- DUSP10 (dual specificity phosphatase 10)
- SMURF1 (SMAD specific E3 ubiquitin protein ligase 1)
- MYO5B (myosin VB)
- DDIT4 (DNA damage inducible transcript 4)
- CLDN4 (claudin 4)
- PLAUR (plasminogen activator, urokinase receptor)
- HLA-A (major histocompatibility complex, class I, A)
- MYO10 (myosin X)
- DSPP (dentin sialophosphoprotein)
- BRD2 (bromodomain containing 2)
- MCL1 (MCL1 apoptosis regulator, BCL2 family member)
- RPL3 (ribosomal protein L3)
- GPX4 (glutathione peroxidase 4)
- COL6A1 (collagen type VI alpha 1 chain)
- P4HB (prolyl 4-hydroxylase subunit beta)
- MACF1 (microtubule actin crosslinking factor 1)
- RNF213 (ring finger protein 213)
- HNRNPA1 (heterogeneous nuclear ribonucleoprotein A1)
- HOOK2 (hook microtubule tethering protein 2)
- MYL6 (myosin light chain 6)
- MICAL3 (microtubule associated monooxygenase, calponin and LIM domain containing 3)
- AHDC1 (AT-hook DNA binding motif containing 1)
- BCL2L1 (BCL2 like 1)
- TMED9 (transmembrane p24 trafficking protein 9)
- HNRNPH1 (heterogeneous nuclear ribonucleoprotein H1)
- NFE2L1 (NFE2 like bZIP transcription factor 1)
- SCNN1A (sodium channel epithelial 1 subunit alpha)
- HSPA9 (heat shock protein family A (Hsp70) member 9)
- DUSP5 (dual specificity phosphatase 5)
- DNAJC5 (DnaJ heat shock protein family (Hsp40) member C5)
- EIF4B (eukaryotic translation initiation factor 4B)
- EIF4H (eukaryotic translation initiation factor 4H)
- PLAU (plasminogen activator, urokinase)
- SPTBN1 (spectrin beta, non-erythrocytic 1)
- NOTCH2 (notch receptor 2)
- SF3A1 (splicing factor 3a subunit 1)
- COPG1 (coat protein complex I subunit gamma 1)
- EIF3A (eukaryotic translation initiation factor 3 subunit A)
- RPN1 (ribophorin I)
- AHNAK2 (AHNAK nucleoprotein 2)
- CNBP (CCHC-type zinc finger nucleic acid binding protein)
- SRRM2 (serine/arginine repetitive matrix 2)
- PLEKHA4 (pleckstrin homology domain containing A4)
- ITGA3 (integrin subunit alpha 3)
- RPL7A (ribosomal protein L7a)
- JUP (junction plakoglobin)
- NR3C2 (nuclear receptor subfamily 3 group C member 2)
- UPP1 (uridine phosphorylase 1)
- PPFIA4 (PPFI scaffold protein A4)
- SEPTIN9 (septin 9)
- MKRN1 (makorin ring finger protein 1)
- SLC16A3 (solute carrier family 16 member 3)

Decreased expression (100):
HSPA5 S100A6 GAPDH RPL34 HMGA1 ASPH RPLP0 TPT1 CANX RPLP1 ALCAM FNDC3B RACK1 S100A10 ITGA2 PARP14 RPS24 RPS8 CCND1 MBOAT2 SQSTM1 DCBLD2 RPS6 SEC31A ENO1
RPL30 RPS23 TMSB10 CALM2 NAP1L1 ZSWIM6 CD2AP RPL35A GOLGA4 RPL27A RPS13 ARF1 VIM TMEM123 VCL FUT8 ERRFI1 ELL2 RPL32 TPM4 HSP90B1 GNAS FBXO32 LDHA TKT
CAPN2 NAMPT AP3B1 RBPJ HIF1A BZW1 ARL6IP1 CERT1 SH3KBP1 MAP4 RPL11 TMEM263 KRT7 IFIH1 RPS25 TOP2A SLC5A3 RPLP2 RPL7 CEP350 TM4SF1 RPS27A RHOBTB3 ZNF292 EPCAM
RPS16 OSBPL3 TAF1D ISG15 PIK3C2A TFG FBXO34 PDLIM5 JMJD1C EIF1 ANKIB1 ASH1L NPC2 ARHGAP29 RAD21 NRIP1 RPL37 RAB1A PJA2 NF1 LPP SLC38A1 FAM162A SMURF2 RTN3
